# GSE115328 6 V 2 LENALIDOMIDE HUMAN

Organism: Homo sapiens
Source: Enrichr library RummaGEO DrugPerturbations 2025
Set type: genes differentially expressed after treatment with a drug or compound
Resource: https://rummageo.com/

Up-regulated or higher (7):
- PECAM1 (platelet and endothelial cell adhesion molecule 1)
- SALL2 (spalt like transcription factor 2)
- PRTFDC1 (phosphoribosyl transferase domain containing 1)
- NMNAT2 (nicotinamide nucleotide adenylyltransferase 2)
- NIPSNAP3B (nipsnap homolog 3B)
- SV2A (synaptic vesicle glycoprotein 2A)
- PARP9 (poly(ADP-ribose) polymerase family member 9)

Study: GSE115328
